Gene set: Acedapsone
Species: Homo sapiens
Database: Enrichr library LINCS L1000 Chem Pert Consensus Sigs
Set type: genes differentially expressed after treatment with a drug or compound
Resource: https://maayanlab.cloud/sigcom-lincs/#/Download

Up-regulated or higher (249):
STAP1, AHSG, CXCL9, POLE2, RBPMS, IGFBP5, DDX3Y, P2RX5, EFHC1, SCGB1A1, ST6GAL1, SUV39H1, CLDN1, TRIP13, TNF, TNFRSF11B, IDO1, HOPX, BAG2, STK26, PFN2, PTDSS1, MOB4, CXCL1, GSTA1,
PGC, ELANE, PTGDS, GRIA2, MT1X, ADIRF, CRLF1, TRIM22, ITIH5, TGFBR3, ITIH2, CSNK1A1, APOB, RDH11, GNAS, ACSL1, ABCA7, SERPINB2, ACTG2, IL1B, CXCL6, SRGAP3, LSS, PEG10, TUBB3,
SH3BP4, TFB2M, PSCA, CNPPD1, TOM1L1, PLPP1, GADD45A, CEMIP2, AGT, SPON1, HOXC6, UGCG, PAX5, SUPV3L1, ANGPT1, SERPING1, MT1G, EIF2AK3, CD200, IRS1, UGT2B28, PPL, HHEX, EFHD1, MAGEA12,
TATDN2, BLNK, STC1, FHL1, LZTS3, TPSAB1, CASP2, F3, HS2ST1, HP, HMGCS1, ID2, CD69, ACKR1, MUC16, GEM, KANK1, PXDC1, SLC7A5, COBLL1, UPK1B, SIAH2, GALNT14, PPP3CA, CHGB,
RPS4Y1, EIF4A3, SLCO4A1, PAX6, EIF1AY, F5, KRT7, SLC6A15, AQP1, CPA3, EIF4G1, FLT3, FGA, MT1HL1, GPNMB, TUBB2A, BEX1, ELF5, CDC20, AOX1, GCLM, DES, DEPTOR, TF, IL1R1,
TOX3, KDM5D, TCIM, MXRA7, TNC, RPL10, LGALS1, COL15A1, APOH, TMEM14A, DBI, BPIFA1, OGG1, QPCT, ALB, SMS, CCNE1, SNAP25, TGFBR2, CD44, CNN3, MT1F, APOA2, CCL2, ARHGEF6,
MAGEA6, FGB, MSMB, LGALS3BP, RND3, SPAG4, SPOCK1, CHRDL1, DCBLD2, SLC19A2, IDI1, AKR1C3, CP, ADH1B, INA, APOD, SUN1, FGF13, HSPA14, C3, SIK1, COL1A1, CD38, CNN1, PLA1A,
OSBPL10, NPTX1, LYZ, SLC44A4, SERPINE2, CREB3L2, HOXB2, LGR4, HSPE1, SGCE, GPD1L, MT1E, SQLE, SYNM, ADGRL2, MAGEA3, TGFBI, WASF1, SST, AKR1B1, GSN, HMGN3, PLPPR1, RAI2, AKR1C1,
TFPI2, PCNA, CENPX, POLG2, FGG, AKR1C2, CRIP1, ABCB6, HSPB8, TAC1, NCAM1, EFR3A, CTSC, AGPAT5, SLC38A1, SINHCAF, LUM, ALDH1A1, ADAMTS1, SERPINF1, MT1H, ADCY2, REXO2, MAMLD1, MT1M,
MAP7, TXNIP, NPY, ERMP1, FKBP1B, DHRS1, TMEM123, CCL20, IGFBP3, PCP4, MAN1A1, ZBTB16, TXNDC9, SC5D, IFNG, SKP2, TMEM97, ITGB1BP1, GABRP, CRYM, GDF15, S100A4, SFRP1, CCL19

Down-regulated or lower (243):
ABCG1, ABHD6, ACOT13, ADAT1, ADD3, ADGRE1, ADO, AGGF1, AHCYL2, ALDH3B2, ALDH5A1, ANO1, ANXA3, ANXA6, APOBEC3A, AQP8, ARAP3, ARHGEF40, ATF3, ATP1A1, AUTS2, BCL11B, BEX3, BHLHE41, BIRC3,
BST2, BTNL8, C5AR1, CA2, CALML3, CALML5, CASP1, CBR3, CCRL2, CD14, CD163, CD1D, CD93, CDA, CDH17, CEACAM7, CFP, CHI3L1, CHST15, CIAPIN1, CLCA1, CLEC7A, COL11A1, CPPED1, CRK,
CRYZL1, CST1, CST3, CST4, CSTF2T, CTNND1, CX3CR1, CYBB, DDIT3, DIAPH2, DLD, DLK1, DMXL2, DNAJC7, DSP, DYRK4, ECPAS, EGR2, EPHB2, ERAP1, ETFDH, EXOC1, FADD, FCGBP, FCGR2A,
FCN1, FIS1, FLG, FPR1, FXYD6, FZD10, GALNT6, GAS2L1, GAS6, GFRA1, GIMAP4, GMFG, GNAQ, GOLGB1, GPA33, GPR65, GRAMD1C, GRB10, GSPT2, GSTO1, GUK1, HAL, HMGN1, HSPA6, ICAM2,
IFI16, IFI27, IFT74, IGF2BP3, IGFBP4, IGHMBP2, IL2RG, IL7R, ISLR, ITGAM, IVNS1ABP, JAM3, KCNJ2, KCTD12, KIF20A, KIFAP3, KRCC1, LAMA4, LAMC2, LDB2, LEFTY1, LIMCH1, LPAR1, LRRC15, LST1,
LTA4H, LY96, LYPD1, MAFB, MAGED2, MALL, MAP2K5, MAP4K4, MAST4, MCTS1, MDK, ME2, MFAP2, MGMT, MLH3, MMD, MMP13, MMP9, MS4A12, MTMR11, MTR, NAGK, NCF2, NELL2, NLRP2,
NQO2, NR1H2, NRBF2, NTRK2, NVL, OSBPL11, P2RY13, PACSIN2, PAPSS2, PBX1, PCM1, PDPN, PDZD2, PDZK1IP1, PELI1, PER3, PF4, PI3, PIK3CB, PITX1, PJA2, PLGRKT, PLIN3, PPBP, PPFIBP2,
PRKAR2B, PRKCA, PRKCQ, PSMD10, PSMD4, PTEN, PXDN, QKI, RAB25, RBM34, RBM47, RCBTB2, RHOC, RHOF, RXRA, S100A12, S100A7, S100A9, SAMD9, SCGB1D2, SCGB2A2, SERPINA1, SERPINB1, SET, SFN,
SLC11A1, SLC1A1, SLC26A3, SLC7A7, SMC1A, SOX11, SPINK5, SPINT2, SRPX2, STK10, STX12, SULT1A1, SULT1B1, SYK, TAGLN2, TBX2, TCAF1, TDP2, TIGAR, TLR4, TM6SF1, TMEFF1, TMEM164, TMEM33, TMEM45A,
TNFRSF1B, TNFSF10, TNFSF4, TOX, TRAPPC3, TREM1, TRMT1L, TST, TWIST1, TYMP, U2AF1, UGT2B17, XPNPEP1, ZBTB20, ZG16, ZNF189, ZNF274, ZNF423
